BRD-K44341877
Homo sapiens, Harmonizome dataset LINCS L1000 CMAP Chemical Perturbation Consensus Signatures

Set type: small molecule perturbation
Association: gene-small molecule associations by differential expression of gene following small molecule perturbation
Measurement: gene expression by L1000 assay

Increased expression (206):
CCDC92, ASMT, ARHGAP1, MYCL, VPS33A, ZNF304, JADE3, MRPL44, RBM6, PSMC3IP, RPP30, PLBD1, CASP9, UPK3A, GPR32, LMAN2L, UPK1A, BABAM2, NPHS1, EGOT, KCNC2, KIF18A, ZNF552, SLC48A1, CNPPD1,
CENPO, TAX1BP3, GLT8D1, IL1RN, DHX57, ZBTB10, WFS1, TBX2, HMGN2, PITPNC1, CD160, PARN, MAN2B2, TRAFD1, MYF6, F11R, SPAG11B, CD74, OGFOD2, GZMH, CSTF2, MTCH1, POP5, TAF5, DIABLO,
WDR25, CLCN1, MYH6, YIPF1, CTNNBL1, PAAF1, UBE4B, GLRX5, SLC2A8, PHF21A, BSCL2, GZMB, WDR41, BRAP, GOLPH3L, CACNA2D3, RBMXL2, AOC4P, TUSC2, CTRC, LYPD3, PSMB9, NUDT1, BLM, ERCC6L,
WBP1L, SBNO1, TMEM127, ZNF254, TRMT1L, LRRC15, ZNF142, ADIPOR2, CCP110, SAE1, CRKL, NANS, ZNF473, IL18R1, PLEK, DDX6, ZNF16, CPLX2, SLC7A10, ZNF468, VWA5A, NPC2, CNOT9, MAP2K5, CELA2A,
PPM1H, ERO1B, PRKCZ, SIM1, MB, HSPA1L, S100A12, NEU2, CRNN, PPP1R7, QPCT, CAMTA1, TEX41, ATP6V1E1, TSPAN13, ABCC4, CSRP2, CRISPLD2, NNAT, SETD3, ASAH1, REPS2, EIF4EBP2, PLK4, COMMD9,
TSR2, MBNL3, ADRB2, ATG13, SPAM1, ATOX1, ARFGAP2, RBM22, MED7, KLK3, H1-5, TTC13, QRICH1, FGF17, METTL2B, GRN, CCL11, LTA4H, HLA-A, ZKSCAN5, ABRAXAS2, TMEM106C, ARHGEF4, SF3B3, CLSTN1,
PTTG1, AAMDC, NUDT4, CLASP2, UNC119B, ZFP64, LUZP1, PSD, RRAS, ARF1, PTTG3P, SIDT2, ACP3, MYL7, FCER1G, NEK4, SHQ1, RAI2, KLK12, RABL3, GNG7, GRM5, DENND2B, SLC24A3, TBC1D5,
IFI30, AKAP3, RAD51, ECHS1, DCLRE1B, PPP3CB, UROS, PLEKHO2, COX15, GPATCH2, SMC6, PRKAA2, NCAPG, ANKMY2, SLITRK5, GALC, VCX2, FBXO40, CNP, ZFX, TECPR2, MMP1, PNLIP, PARG, SLC25A23,
CHCHD7, PAIP2B, QTMAN, IP6K1, ZBTB39, IL18RAP

Decreased expression (206):
NEAT1 CLASRP PEPD AKAP1 CORO2A N4BP2L1 ADORA2B CAPN15 RGS17 XRCC2 LPAR2 DLST ESF1 MAPK8IP3 SERPINE1 ADAM15 TRAF4 SNRPD1 CAV2 SRP72 ADSS2 TM4SF4 KCNN4 TFCP2L1 ZNF778
ARHGEF38 ITGA10 GDF10 ABCC3 ETV6 KTN1 CDC50A DELE1 RALGDS MYC UBXN7 CYP1A2 LRRC41 NAA15 SDHB DENND6B GMIP PON3 FRMD8 CCDC102B TMEM63A PILRB LRP12 JAK3 ENG
EFCC1 ASPH CABIN1 GSTZ1 ZFP36 ALPK1 MYO15B LRP5 A4GNT TFPI2 CA9 OGDH HAUS2 GNG12 LGALS14 UBQLN4 MAGOH POLR2J4 ETV5 ARSJ DIS3 DTX2 RIOX2 PPARG DUSP4
NFIC BMP10 NBEAL2 CHRM4 MCM3AP-AS1 GNA14 HNRNPA0 ZNF611 TFF2 KRT81 SRRM2 PDPR TNFRSF8 ZNF665 BAALC POTEKP NOLC1 CBL SS18 ETV1 PPIF TRIM10 BAZ1A GGA3 LRRFIP1
RUNX3 PTAFR CETN3 STEAP3 ZNF281 IPO7 ZIM2 GABRA5 SLC29A2 EIF6 ZBTB35 NTNG1 SHC1 TET3 ZNF701 CBLC ARTN MATR3 PTPN14 COL11A2 ZNF814 POLR1B RPL5 UBE2H KCNE2
ARID1A EPHB4 HNRNPK DOCK1 MATN1 SEC23IP OR10J1 DIP2A ORC2 KCNK5 HELZ FHOD1 HNRNPA3 LSM14B HIPK2 SPRY1 ORAI2 ZNF721 CHD2 CHD4 KCNA1 RHOT2 IFNA17 CCDC177 TNFSF8
DDX51 IFNA21 DPY19L1 NEMF ZNF654 LRRC37A3 BET1L ZNF573 PRR11 TAF1 SKAP1 SIGLEC8 B4GALT6 FOXI1 SRSF1 SLC35E1 NDUFV2 RPS16 LAMB1 DCHS2 PDAP1 PAM CYP2D7 GABPB1 CACNG5
DUSP6 BAIAP2L2 MDFI LCAT HSPA9 MUS81 SOX4 OR2C1 PTPN7 GCNT4 REV3L TSPAN5 SFTPC PLEKHS1 CCKAR PLK3 PTGS2 LGI2 INPPL1 GAS8-AS1 ATP8B1 KCNC1 OR1E1 DNAJC7 GTPBP4
ATRX PODNL1 THRB SLC6A20 GABRE TNFAIP1
